# Neutrophils Sensitive Pathogen Detection GSE153521 1

Organism: Homo sapiens
Source: Enrichr library RNAseq Automatic GEO Signatures Human
Set type: genes differentially expressed between conditions of a GEO RNA-seq study

Up-regulated or higher (250):
TRIM16, PLK3, ZC3H12A, CXCL1, RAD51B, TRPM2, MTCYBP23, BCL3, NDUFB4P11, TULP2, CCL3L3, MCF2L, IGHV2-5, SAMD4B, FAAH, ZCWPW2, IGHV3-72, DEPP1, KCNE1, FUT4, DCAF4, OPLAH, TCF3P1, NDUFS4, SEZ6,
NAP1L4P1, RP11-603J24.7, ERVK3-1, ATF7IP2, AC079753.4, RPGR, DUSP2, AP3B2, IGHEP2, IGLV2-23, CCL4L2, TPTE2P2, EGR3, MGMT, GADD45B, CDK4, RNF121, SMURF1, RBKS, ZNF433, RP11-398A8.1, RP11-216N14.7, FLYWCH1, G0S2, CHIT1,
SFN, GPR84, UGT1A1, CKAP4, DIAPH3, NCF1B, RNF39, TGIF2-RAB5IF, ARHGAP23, TMEM132A, DUSP1, PDE6G, IGHE, TMEM185B, CYB5A, AANAT, IER5, AC002543.2, CTC-527H23.1, PRDX3P1, PCSK5, ADM, AIPL1, TAF4B, YWHAQP5,
RP11-195F19.5, CEP72, P3H4, SURF6, GCNT7, EPS8L1, SLC35F2, AMD1P4, CDC6, E2F3P2, NOSTRIN, KIF24, IRAK1BP1, PSD, CSRNP1, SPATA32, CCL4, HSD11B2, GDF5-AS1, B4GALNT2, EMC1, CBX5, AP005901.1, SDHAF4, FAM186A,
PFDN1, PRR7, NFKBIE, HDIP1, HNRNPA1P35, HSPE1P10, ADAMTSL2, BEND6, MTHFD1, HCAR3, ZSWIM4, ACAD11, NFKBID, NEB, ZFP36L1, EMID1, KLF10, CCL3L1, TTC21A, MAST2, ARHGAP29, TG, HNRNPA1P49, CLSPN, C4A,
KIF11, FNDC9, GLDC, PCBD2, CAPNS2, NFKBIZ, G6PC1, DYNLT4, RP11-358L22.2, CTSV, FNDC11, CCL3, TNF, EBLN2, ZCWPW1, PPP1R15A, WHAMMP3, SPC24, AC067945.3, L3MBTL1, DNAJB13, PRXL2A, PHLDB1, CXCL8, PITPNM3,
RP11-122G18.7, OTUD6A, CFAP36, PSG6, BTG2, PHLDA1, FGF5, AS3MT, WFDC1, SMTN, IGFBP2, OLIG1, ZNF771, CHRNB2, CSPP1, RP11-925D8.3, NAA25, PCDHA9, ADM2, CXCL3, SMG1P1, NR1I3, BCL2L14, CPLX3, MICAL3,
PPP1R26P1, ZNF512B, FAM47E-STBD1, ASB2, FOXF2, MED24, ADCY6, MTND3P12, RP11-166N6.3, RTEL1P1, GLULP5, PIM3, TP53BP1, MATCAP1, CSF1, MTSS2, DRC3, GLT8D2, GINS4, TTC23, SAXO2, HCAR2, PPRC1, TRPM4, CXorf65,
JUNB, MTND5P32, PIGL, IQCC, ZFP36, TNFAIP3, RPS10P5, KLHL35, CATSPERG, VSIG4, C1QTNF7, AP002962.1, MPP4, RGR, TMEM147, MYOZ3, SCG3, RASA4DP, TTC39A, RP4-673D20.3, CCDC150, LDHBP1, IL1B, ICAM1, PLK2,
G6PC2, KLK4, SCD5, LRRC8B, RP5-1041C10.3, PTX3, MRPL46, ZNF347, TIPIN, PARD6G, CYP4V2, SNAI1, BBS7, MTCO3P23, PYCR3, SEC14L6, ALDH1A2, PIK3IP1, SGK1, RAB44, LDLR, NFKBIA, DDIT4, ATP5PDP4, RPL23AP23

Down-regulated or lower (250):
ABLIM2, ACADS, AGPAT5, AIDA, AIFM3, ANKRD23, AP5M1, ARMCX6, ARV1, ASAH1, ASF1A, ATG4C, BCL11B, BCL2L2, BGLAP, BLCAP, BTG1, C12orf75, C16orf86, C18ORF21, C1GALT1C1, C1orf174, C1QTNF3, C5orf22, C8orf82,
C9orf40, CBR1, CCDC12, CCDC121, CCDC71, CCR3, CCZ1, CD164, CD300E, CD302, CD86, CD9, CDC16, CDKN1C, CDKN2AIP, CDPF1, CEBPE, CFL1P5, CH17-472G23.4, CLDN10, CLEC2B, CLEC4F, CLMN, CNOT8, COPS2,
COPS5, CPVL, CTD-2574D22.6, CTD-3092A11.1, CTRL, CXCR2P1, DCK, DCLRE1B, DDX28, DNAAF2, DNAJA2, DOK2, DPAGT1, DPM2, DPY30, DYNC1LI1, EFCAB7, EIF1AD, ELP3, ENTPD6, EVI2A, EXOC3L1, EXOSC3, FAM53A, FANCL,
FBLN2, FBXO8, FCER1A, FPGT, FRMD3, FZD1, GADD45G, GBA1LP, GIMAP1-GIMAP5, GIMAP2, GIMAP6, GIMAP8, GPR19, GPRASP1, GRPEL2, GSTO1, GTF2A1, GTF2H2, H2BC9, H3C6, H4C4, HAUS6, HAUS8, HBB, HNRNPA1L2,
HOXA2, HVCN1, IGHV3-64, INSIG2, ITGB5, JKAMP, JMJD4, KCTD15, KIF28P, KLHL14, KTI12, LACTB2, LARP4, LGALS2, LMBRD1, LPXN, LSM1, LSM2, LUC7L3, LYSET, MAGEF1, MAIP1, MBNL2, MED31, MED8,
METTL13, METTL18, MFSD1P1, MFSD8, MNDA, MRFAP1, MRFAP1L1, MRPL1, MRPL10, MRPL36, MRPL43, MRPL44, MS4A14, MS4A6A, MSRB2, MTCP1, NAAA, NAV2, NDUFAF1, NECAB1, NEURL1B, NHSL3, NKAPL, NKRF, NOC3L,
NPIPP1, NT5C3A, NUDT2, OMA1, PCP4L1, PDCD5, PDGFC, PEPD, PHETA1, PIGX, PLGLB2, PLXNB2, PNRC2, POP1, PPP1CC, PPP1R1B, PPP3R1, PRAG1, PRP4K, PSMC6, PSMD10, QNG1, RAB14, RABGGTB, RACGAP1,
RAE1, RBM18, RIMOC1, RIOK2, RMDN2, RNF113A, RNF13, RNFT1, RP11-408P14.1, RP11-61L23.2, RP11-65E22.2, RP11-666O2.5, RP11-686D22.7, RPAP3, RPL23AP7, RRAGC, RSBN1L, RWDD3, RYK, SASS6, SCOC, SDHAF1, SET, SH3GL1P3, SHLD3,
SLC35A1, SLC35B3, SLC35G1, SLC5A9, SLC61A1, SMIM15, SMIM26, SNAPC2, SNX16, SNX29P1, SPIN3, STAP1, STRADB, SUCNR1, SULT1A3, TEK, TENT5A, THAP11, THEM6, TIAL1, TIAM1, TIGD2, TIMMDC1, TM7SF3, TMCO4,
TMEM60, TMEM87B, TMX3, TNFSF12-TNFSF13, TRAM1, TRMT10C, TTF1, UBE2K, UBE2R2, USP30, VCAN, VTA1, ZBED5, ZBTB33, ZCCHC3, ZFAND5, ZFP1, ZNF180, ZNF2, ZNF322, ZNF34, ZNF782, ZNF92, ZNHIT2, ZSCAN32

Study: GSE153521
